CASK
Homo sapiens, Harmonizome dataset LINCS L1000 CMAP CRISPR Knockout Consensus Signatures

calcium/calmodulin-dependent serine protein kinase (MAGUK family). This gene encodes a calcium/calmodulin-dependent serine protein kinase. The encoded protein is a MAGUK (membrane-associated guanylate kinase) protein family member. These proteins are scaffold proteins and the encoded protein is located at synapses in the brain. Mutations in this gene are associated with FG syndrome 4, mental retardation and microcephaly with pontine and cerebellar hypoplasia, and a form of X-linked mental retardation. Multiple transcript variants encoding different isoforms have been found for this gene.[provided by RefSeq, Mar 2010] (NCBI Entrez Gene Database, 8573)

Link: https://ncbi.nlm.nih.gov/gene/8573
Set type: gene perturbation
Association: gene-gene associations by differential expression of gene A following perturbation of gene B
Measurement: gene expression by L1000 assay

Increased expression (250):
ADM, SERPINB2, CRYAB, PITX1, HTRA1, KRT15, CAPG, TFPI2, TPM4, CAMK2N1, CLCA4, KRT13, TMEM158, NVL, PPP1R15A, CLTB, CALR, CA12, CTSD, FCGBP, KLF6, FABP7, KRT19, MBOAT7, NDRG1,
PDZK1IP1, P3H2, COG7, PKM, DENND1B, ZYX, PTHLH, HK2, GNAS, TLE5, HSP90AB1, C3, ZBED2, YWHAH, CD9, RBM34, HSPA1A, SLC7A5, BEX4, RSL1D1, EIF5A, TLN1, BYSL, S100A10, HSPA6,
IFI16, CBS, THBS2, IPO13, TGFB1, FOLR1, PRNP, CHAC1, HLA-DQA1, GNA13, CDC42EP1, TIMM22, PNMA2, PIK3CA, WDR7, ST3GAL1, PTK2B, RNF128, ZNF395, BHLHE41, GADD45A, BBOX1, PEG10, CRABP2, ANXA1,
POSTN, PFKP, MUC5B, ZNF91, MS4A12, A2M, EPB41L1, CITED2, SIRPA, HDAC9, CNOT3, ETHE1, L1CAM, TGFBR2, SUPV3L1, LPAR6, MBD2, CLDN7, S100A8, HACD1, CA2, HSD11B2, ASS1, EPS8L2, HERPUD1,
COXFA4L2, GALNT14, OLFML2A, RIPK4, PPP2R3A, MAFF, SYNE3, ARL4C, CD74, SLC6A8, PRKACA, IL1RAP, SLC12A8, PEG3, CDH16, FHOD3, BUB1B, CALB2, HRAS, RCBTB2, RGS16, CNPY3, SUPT3H, IFNAR1, CTSZ,
GNLY, RARS1, ITGA3, SUMO3, TUBB2B, YBX1, MAL, PTTG1IP, SH3GLB1, CORO1A, KRT7, PTGER4, RFTN1, RTN2, TCL1A, CD177, KLK10, LAT2, MUC2, ARHGEF28, MYOF, SGK1, TGFA, RALYL, MAST4,
CXADR, CRK, CITED1, ADORA2B, NOL3, MRPL18, FGFBP1, TCP1, CRELD2, PSMF1, KLK11, PLEKHO1, TIMP3, HBD, F3, ARTN, LASP1, EMP1, PDE8B, BAX, PLK2, PIGR, DDX21, FXYD2, RNF125,
DUOX2, IGSF1, MEST, DCTD, TUBB2A, TRIP6, FUT3, EYA2, SLC39A8, CX3CL1, TARBP1, FOSL1, ALOX5AP, PGAM1, TAGLN2, JOSD1, SNRPB, NELL2, WASF1, RTCA, RAB5C, PLIN3, ANKS1B, PCSK1N, CIZ1,
PEA15, KRT6A, XIC, TFRC, FRS2, RFC2, SLC4A3, H1-2, PLAAT4, AQP8, NECTIN2, EN1, ITGB7, HMOX1, IVNS1ABP, EMX2, ARHGEF3, PSMD9, LGALS2, NXPE4, CD7, ARRB2, APH1A, ABHD17B, TRAPPC6A,
RRP12, RGCC, KRT18, PPDPF, HSP90AA1, CRYBG1, ANGPT1, RNH1, NUDT3, SH3BGRL3, ATF4, PODXL, THBS1, FKBP1A, PPARD, AGPS, DYRK4, MEIS2, FOSL2, IGLL1, AFP, FGF5, BSG, PXN, LMNB2

Decreased expression (250):
TCIM, LY75, AKR7A2, RNASE1, MRPS16, DNAJA3, LGR5, SLC25A14, CYP1B1, AKR1C3, ANO10, EFNB2, ADIRF, FGF13, G0S2, TMEM106B, CSGALNACT1, ENPP4, HELLS, SLC37A4, F13A1, LEPR, USP7, LRIG1, CLU,
GGH, PTPRN2, SIDT2, CCL19, LANCL1, ATP8A1, IL1R1, MANSC1, PIR, TFF3, SLC26A2, PON2, MYO5C, UGCG, NPY, TAC1, GOLM1, NTRK2, PPA2, BIRC3, HEPH, CD36, SRGN, BST2, SPARCL1,
TSPAN5, ISG15, PNISR, MAF, COL14A1, PRDX2, ALOX5, ACSL5, HOXC6, NTS, GPM6B, SELENOP, TOB1, ID1, RPA3, DOCK9, EGR3, HSD11B1, NFIB, MSX1, CPS1, ALDH2, SACS, CLGN, N4BP2L2,
ZBTB18, ERG, AADAC, USP48, BMI1, ITGAV, PRKCZ, NPAT, LTBP1, GALNT7, BRCA1, B3GNT1, CCL15, ARL4A, TMSB15A, ABCA5, LYVE1, BTBD3, IFI44L, CD302, ZNF423, FABP4, LEF1, RUFY3, SEMA6A,
ARGLU1, HPGD, ALCAM, TMEM165, PSD3, NUP58, CCL18, PLA1A, HMGB3, IDE, USP32P2, CEACAM6, TPD52, TCFL5, LAMP2, SCAND1, SLC46A3, LUC7L3, BASP1, TIA1, HSDL2, CFH, NEAT1, CCL21, IFI6,
ZBTB20, FIS1, NOTCH2NLA, CBR4, FCGR3B, NAT1, BLTP1, FAM111A, S100P, PSPC1, CYP4F3, NAB1, CYTL1, SNX11, KIF14, SUCO, SSBP2, LDLRAD4, DDHD2, GOLGA8A, DCPH1, MAGED1, SGMS1, SAXO6, CEP15,
GSTA4, OLFML2B, CDCA4, ZCCHC24, PDK3, CPA3, FRZB, DCLK1, CROCCP2, CST3, LYRM1, DCXR, ANXA5, PRSS3, CYP3A4, CTSG, ABCC4, ELOVL5, ITPR3, INTS6, TOM1L1, CBX1, RAPGEF2, C1R, GATM,
LRRC17, GCH1, KAT2B, COL3A1, SYT1, ZNF443, LRBA, LAMC1, ACKR1, SFN, MECOM, RTL8C, WDFY3, CSF2RB, DACH1, CLC, CXCL6, HTATIP2, FANCL, CTSK, THYN1, NAP1L3, SERPINB9, PTGS2, KANK2,
TSPAN13, HAT1, FUCA1, COX7B, CCL13, ANXA3, GCA, MICU2, STOM, PIK3C2B, LTBP2, ATP5MC1, OLFM4, VPS13A, SELL, BDH2, NNMT, HMGCS1, AQP1, INSIG1, GAA, ROBO1, TMEM63A, TMEM106C, ACSL1,
DNA2, EPHB2, TFPI, EDNRB, TNFAIP2, DMBT1, FOXF1, HADHA, RPS4Y1, SQLE, AKAP7, PCCA, F5, PROS1, IMPA2, DMXL2, TECR, ATP5ME, MGP, LYPLA1, IL13RA2, IGF1, HERC5, CKS2, ZNF267
